Gene set: BRD-A87137733_GSK-690693_HT29_24_h_3.33_um
Species: Homo sapiens
Database: Harmonizome dataset LINCS L1000 CMAP Signatures of Differentially Expressed Genes for Small Molecules
Set type: small molecule perturbation
Association: gene-small molecule associations by differential expression of gene following small molecule perturbation
Measurement: gene expression by L1000 assay

Increased expression (79):
1060P11.3, ABLIM1, AKAP12, ALDH1A3, AMIGO2, AMOTL2, ANXA3, ARHGAP29, BACE2, BICC1, CANX, CAV2, CCN1, CCN2, CLEC2B, CRIM1, DAB2, DCN, DEPP1, DOCK9, DRAM1, DSP, DUSP10, DYNLT3, EDN1,
EGFR, ERBB3, FERMT2, FLRT2, GADD45B, GNB5, GREM1, HPSE, IER3, IFI16, IFI44L, IFI6, IGFBP7, IRF9, JUP, KCTD12, KLK10, KRT7, LEPR, LEPROT, LGALS8, LRRFIP1, MAFF, MEIS2, MGLL,
MSN, MT2A, MVP, MX1, NR3C1, OPTN, PAM, PAPSS2, PAWR, PIK3CD, PLSCR4, PRSS23, RFTN1, RND3, RRAS2, SAMD4A, SC5D, SKAP2, SLC1A1, SOX4, SRPX, SST, TM4SF1, TNFSF10, TRIM22,
TSPAN4, VIM, WWTR1, ZNF185

Decreased expression (29):
MAP2K6, LGR5, COL3A1, CHST2, CXCR4, LYZ, POSTN, PIGR, SORD, SERPINA1, DUOX2, RARRES1, LSM5, STUB1, BID, CCND2, PLBD1, AQP3, GAPDH, PRKAR2B, GPX2, CHEK2, MMP12, CCL20, CTSC,
CALML4, ST3GAL5, COL1A2, CPD
